Dorzolamide (hydrochloride)_HEC-1-A
Homo sapiens, Harmonizome dataset Tahoe Therapeutics Tahoe 100M Perturbation Atlas

Dorzolamide (hydrochloride) perturbation in HEC-1-A cell line (Tahoe Therapeutics)

Set type: drug perturbation
Association: gene-drug perturbation associations by differential expression of gene following drug perturbation
Measurement: gene expression by RNA-seq

Increased expression (100):
MT2A RPL4 RPS12 HSP90AB1 RPS2 SET RPS3 RPL37A PTMA RPL26 PRRC2C ANP32B RPL18 B2M RPS19 HSP90AA1 EIF1 RPL12 PPP1R15A RPL13A RBM25 RPL9 TOMM20 RBM39 RPL17-C18orf32
RPS17 RPL35 TNFAIP2 OGA PNN RPS18 RPS6 PABPN1 TOP2A RPS15A YWHAG RPL37 RPL5 EIF3A HNRNPA1 TPM3 GPX4 CLDN4 HMGN2 UQCRB JUP RPL36 LUC7L3 HNRNPDL CBX3
EIF5B RPS8 SRRM2 ICAM1 MIDEAS BCL9L KTN1 RPL35A ATF4 AXL RPS27 DHFR RPL14 ENO2 YBX3 RPL23 ANP32E RSRC2 EIF4H SEC62 DNAJC7 ANKZF1 HGS SLCO4A1 RPS27A
ZBTB7A BIRC3 KIF5B RPL27 RPL30 HMGB2 ATP5ME DHX40 SRSF11 APLP2 RPLP1 NFE2L1 MT1X PDCD5 SF3A1 BCAM DHRS2 RPL23A RAD23A NACA DDIT4 UBXN4 MSL2 TMF1 FOSL1

Decreased expression (100):
- GAPDH (glyceraldehyde-3-phosphate dehydrogenase)
- HSPA5 (heat shock protein family A (Hsp70) member 5)
- AHNAK (AHNAK nucleoprotein)
- ACTG1 (actin gamma 1)
- ASPH (aspartate beta-hydroxylase)
- LDHA (lactate dehydrogenase A)
- ANXA2 (annexin A2)
- UBE2E2 (ubiquitin conjugating enzyme E2 E2)
- TBL1XR1 (TBL1X/Y related 1)
- FNDC3B (fibronectin type III domain containing 3B)
- ALCAM (activated leukocyte cell adhesion molecule)
- KRT7 (keratin 7)
- POTEF (POTE ankyrin domain family member F)
- LPP (LIM domain containing preferred translocation partner in lipoma)
- SVIL (supervillin)
- ITGB8 (integrin subunit beta 8)
- AGAP1 (ArfGAP with GTPase domain, ankyrin repeat and PH domain 1)
- GNB1 (G protein subunit beta 1)
- TPT1 (tumor protein, translationally-controlled 1)
- S100A10 (S100 calcium binding protein A10)
- ECT2 (epithelial cell transforming 2)
- NDRG1 (N-myc downstream regulated 1)
- SIPA1L3 (signal induced proliferation associated 1 like 3)
- APP (amyloid beta precursor protein)
- CCND1 (cyclin D1)
- PKM (pyruvate kinase M1/2)
- ACTN4 (actinin alpha 4)
- PAX8 (paired box 8)
- CD44 (CD44 molecule (IN blood group))
- OSBPL10 (oxysterol binding protein like 10)
- DLC1 (DLC1 Rho GTPase activating protein)
- BPTF (bromodomain PHD finger transcription factor)
- CANX (calnexin)
- TPM4 (tropomyosin 4)
- HSP90B1 (heat shock protein 90 beta family member 1)
- PSD3 (pleckstrin and Sec7 domain containing 3)
- ANKRD10 (ankyrin repeat domain 10)
- HMGA2 (high mobility group AT-hook 2)
- TAOK1 (TAO kinase 1)
- ANKRD17 (ankyrin repeat domain 17)
- PRELID2 (PRELI domain containing 2)
- DCBLD2 (discoidin, CUB and LCCL domain containing 2)
- NF1 (neurofibromin 1)
- WWC1 (WW and C2 domain containing 1)
- LAMC2 (laminin subunit gamma 2)
- PATJ (PATJ crumbs cell polarity complex component)
- RAD51B (RAD51 paralog B)
- TXNRD1 (thioredoxin reductase 1)
- EGFR (epidermal growth factor receptor)
- MAP4 (microtubule associated protein 4)
- HNRNPA2B1 (heterogeneous nuclear ribonucleoprotein A2/B1)
- FLNB (filamin B)
- LAMA4 (laminin subunit alpha 4)
- DSG2 (desmoglein 2)
- SETD5 (SET domain containing 5)
- PDIA3 (protein disulfide isomerase family A member 3)
- MKLN1 (muskelin 1)
- LRBA (LPS responsive beige-like anchor protein)
- YWHAZ (tyrosine 3-monooxygenase/tryptophan 5-monooxygenase activation protein zeta)
- SMAD3 (SMAD family member 3)
- CREB5 (cAMP responsive element binding protein 5)
- PCSK5 (proprotein convertase subtilisin/kexin type 5)
- IMMP2L (inner mitochondrial membrane peptidase subunit 2)
- BRIP1 (BRCA1 interacting DNA helicase 1)
- ZBTB20 (zinc finger and BTB domain containing 20)
- CTBP2 (C-terminal binding protein 2)
- IARS1 (isoleucyl-tRNA synthetase 1)
- PTPRK (protein tyrosine phosphatase receptor type K)
- PMEPA1 (prostate transmembrane protein, androgen induced 1)
- PTK2 (protein tyrosine kinase 2)
- NEDD4L (NEDD4 like E3 ubiquitin protein ligase)
- SSH2 (slingshot protein phosphatase 2)
- FHIT (fragile histidine triad diadenosine triphosphatase)
- RHOA (ras homolog family member A)
- MYO1D (myosin ID)
- IQGAP1 (IQ motif containing GTPase activating protein 1)
- IGF2BP2 (insulin like growth factor 2 mRNA binding protein 2)
- PGK1 (phosphoglycerate kinase 1)
- RHEX (regulator of hemoglobinization and erythroid cell expansion)
- ITGA3 (integrin subunit alpha 3)
- TRIO (trio Rho guanine nucleotide exchange factor)
- ASH1L (ASH1 like histone lysine methyltransferase)
- BICD1 (BICD cargo adaptor 1)
- HMGA1 (high mobility group AT-hook 1)
- DPP4 (dipeptidyl peptidase 4)
- SMYD3 (SET and MYND domain containing 3)
- P4HB (prolyl 4-hydroxylase subunit beta)
- BIRC6 (baculoviral IAP repeat containing 6)
- EIF4G2 (eukaryotic translation initiation factor 4 gamma 2)
- VMP1 (vacuole membrane protein 1)
- SMURF2 (SMAD specific E3 ubiquitin protein ligase 2)
- UBC (ubiquitin C)
- PARD3 (par-3 family cell polarity regulator)
- VDAC1 (voltage dependent anion channel 1)
- NFAT5 (nuclear factor of activated T cells 5)
- LARP1 (La ribonucleoprotein 1, translational regulator)
- FLNA (filamin A)
- SLC25A36 (solute carrier family 25 member 36)
- CLTC (clathrin heavy chain)
- CNOT1 (CCR4-NOT transcription complex subunit 1)
